Organism: Homo sapiens
Source: Harmonizome dataset CMAP Signatures of Differentially Expressed Genes for Small Molecules
Set type: small molecule perturbation
Association: gene-small molecule associations by differential expression of gene following small molecule perturbation
Measurement: gene expression by microarray

Increased expression (99):
ACSBG1, AGT, APAF1, ASAP3, ATP6V1D, ATRNL1, AURKA, AUTS2, B3GALT2, BRD7P3, CCDC170, CCR4, CD59, CD8B, CDC14B, CHRNA9, CLDN17, CLTA, COL10A1, COQ7, CPED1, DNAI2, DNAJC28, FADS3, FGD6,
FOLH1, FOXJ1, FUS, GABRA5, GAS6, GASK1B, GAST, GDAP1, GLE1, GNAS, GP1BA, GPR137, GRIN2A, HOXC10, IFIT3, IGHA1, IL1R1, IL3RA, ING4, IRF4, ITGB5, KCNN1, KIR2DS1, KLHL1, L3MBTL1,
LTBP2, MIER2, MLANA, NALF1, NCAM1, NF1, NIPAL2, NR4A2, NRG2, OTOR, PAX3, PCLO, PCOTH, POU2F2, POU3F4, POU4F1, PPP1R12B, PRKAR1B, PTAFR, PTPN12, PTPN13, PVR, RAB11FIP5, RBFOX1, RHOD,
RNASE3, RRN3P1, SIGLEC7, SIGLEC8, SLC16A2, SLC17A4, SLC6A13, SLCO1B1, SOCS6, SRPK3, ST14, STS, TADA3, TAT, TBC1D9, TENT5C, TEX41, TMOD1, TRPC6, UNC93A, VENTX, ZER1, ZNF286A, ZNF44

Decreased expression (100):
- UNC119 (unc-119 lipid binding chaperone)
- TESK1 (testis associated actin remodelling kinase 1)
- NPIPB3 (nuclear pore complex interacting protein family member B3)
- TEC (tec protein tyrosine kinase)
- FBXL6 (F-box and leucine rich repeat protein 6)
- ANXA3 (annexin A3)
- MTSS2 (MTSS I-BAR domain containing 2)
- KIAA0319L (KIAA0319 like)
- RNF144A (ring finger protein 144A)
- SPATA2L (spermatogenesis associated 2 like)
- ARHGAP12 (Rho GTPase activating protein 12)
- OASL (2'-5'-oligoadenylate synthetase like)
- ITGA2 (integrin subunit alpha 2)
- SPINK2 (serine peptidase inhibitor Kazal type 2)
- ALDH2 (aldehyde dehydrogenase 2 family member)
- CEP72 (centrosomal protein 72)
- BBS10 (Bardet-Biedl syndrome 10)
- STX5 (syntaxin 5)
- CHRNB1 (cholinergic receptor nicotinic beta 1 subunit)
- MXD3 (MAX dimerization protein 3)
- METRN (meteorin, glial cell differentiation regulator)
- TRAIP (TRAF interacting protein)
- AMT (aminomethyltransferase)
- ZNF350 (zinc finger protein 350)
- HPSE (heparanase)
- POR (cytochrome p450 oxidoreductase)
- CD70 (CD70 molecule)
- GAB2 (GRB2 associated binding protein 2)
- ZCWPW1 (zinc finger CW-type and PWWP domain containing 1)
- CPNE7 (copine 7)
- KIF1B (kinesin family member 1B)
- CCT6B (chaperonin containing TCP1 subunit 6B)
- SHARPIN (SHANK associated RH domain interactor)
- UPB1 (beta-ureidopropionase 1)
- AP4M1 (adaptor related protein complex 4 subunit mu 1)
- ASPSCR1 (ASPSCR1 tether for SLC2A4, UBX domain containing)
- ERCC4 (ERCC excision repair 4, endonuclease catalytic subunit)
- CLDN15 (claudin 15)
- ZNF215 (zinc finger protein 215)
- HSPA1L (heat shock protein family A (Hsp70) member 1 like)
- GMPPA (GDP-mannose pyrophosphorylase A)
- TCEA2 (transcription elongation factor A2)
- LIN7A (lin-7 cell polarity scaffold A)
- CTRL (chymotrypsin like)
- FKBPL (FKBP prolyl isomerase like)
- ZNF862 (zinc finger protein 862)
- MICOS10P1 (MICOS10 pseudogene 1)
- RGL2 (ral guanine nucleotide dissociation stimulator like 2)
- ASB13 (ankyrin repeat and SOCS box containing 13)
- IRX5 (iroquois homeobox 5)
- LRRK1 (leucine rich repeat kinase 1)
- SV2A (synaptic vesicle glycoprotein 2A)
- MOGS (mannosyl-oligosaccharide glucosidase)
- PPDPF (pancreatic progenitor cell differentiation and proliferation factor)
- SFMBT1 (Scm like with four mbt domains 1)
- C8ORF60
- SMUG1 (single-strand-selective monofunctional uracil-DNA glycosylase 1)
- RIGI (RNA sensor RIG-I)
- ZNF671 (zinc finger protein 671)
- CYP27B1 (cytochrome P450 family 27 subfamily B member 1)
- APOBEC3C (apolipoprotein B mRNA editing enzyme catalytic subunit 3C)
- DKK2 (dickkopf Wnt signaling pathway inhibitor 2)
- GPRC5C (G protein-coupled receptor class C group 5 member C)
- PLA2G12A (phospholipase A2 group XIIA)
- TUBB2A (tubulin beta 2A class IIa)
- SLC20A2 (solute carrier family 20 member 2)
- SCUBE3 (signal peptide, CUB domain and EGF like domain containing 3)
- HIRA (histone cell cycle regulator)
- GAA (alpha glucosidase)
- DDX43 (DEAD-box helicase 43)
- IFIT1 (interferon induced protein with tetratricopeptide repeats 1)
- SMR3A (submaxillary gland androgen regulated protein 3A)
- FBXL7 (F-box and leucine rich repeat protein 7)
- KRT81 (keratin 81)
- B4GALT2 (beta-1,4-galactosyltransferase 2)
- MRAS (muscle RAS oncogene homolog)
- SLC2A6 (solute carrier family 2 member 6)
- FBXW4P1 (F-box and WD repeat domain containing 4 pseudogene 1)
- ZNF675 (zinc finger protein 675)
- TPRA1 (transmembrane protein adipocyte associated 1)
- DEPDC1 (DEP domain containing 1)
- GRWD1 (glutamate rich WD repeat containing 1)
- DNAJC1 (DnaJ heat shock protein family (Hsp40) member C1)
- XRCC3 (X-ray repair cross complementing 3)
- MINDY2 (MINDY lysine 48 deubiquitinase 2)
- FBXL15 (F-box and leucine rich repeat protein 15)
- NFKBIB (NFKB inhibitor beta)
- NT5M (5',3'-nucleotidase, mitochondrial)
- NDE1 (nudE neurodevelopment protein 1)
- CRYZ (crystallin zeta)
- INO80D (INO80 complex subunit D)
- GSTCD (glutathione S-transferase C-terminal domain containing)
- GABRA2 (gamma-aminobutyric acid type A receptor subunit alpha2)
- MGAT4A (alpha-1,3-mannosyl-glycoprotein 4-beta-N-acetylglucosaminyltransferase A)
- IMPACT (impact RWD domain protein)
- VILL (villin like)
- NFS1 (NFS1 cysteine desulfurase)
- TMEM230 (transmembrane protein 230)
- RAB23 (RAB23, member RAS oncogene family)
- MYL5 (myosin light chain 5)

Gene list: Prestwick-689-2514
